GSE239844 1 V 2 CRIZOTINIB HUMAN
Homo sapiens, Enrichr library RummaGEO DrugPerturbations 2025

Study: GSE239844
Set type: genes differentially expressed after treatment with a drug or compound
Resource: https://rummageo.com/

Up-regulated or higher (683):
AASDHPPT, ABCA3, ABHD17C, ABHD2, ABI1, ABRACL, ACAA2, ACAD11, ACBD5, ACO1, ACO2, ACSF2, ACSL5, ACTN1, ACTN4, ADAM15, ADAMTS17, ADGRF1, ADGRF5, AGR3, AK3, ALDH1A3, ALDH1B1, ALDH1L1, ALDH6A1,
ALG9, AMFR, AMOTL1, ANKFY1, ANKRD29, ANO2, ANO5, AP3D1, APBB1, APLP2, APOL2, AQP5, AQR, AREG, ARHGAP20, ARHGAP26, ARHGAP32, ARHGAP44, ARHGEF11, ARHGEF12, ARHGEF28, ARID1B, ARID4A, ARL8A, ARMCX1,
ARPC5, ARPIN-AP3S2, ARSD, ARV1, ARX, ASPNAT, ATP13A2, ATP1A3, ATP5F1C, ATP6V1D, ATP8B1, ATP9B, B2M, B3GNT9, B4GALT4, BACE1, BAG1, BBS2, BCL11A, BCL11B, BDKRB2, BEND7, BEX4, BIVM-ERCC5, BKGD,
BLMH, BLOC1S6, BOK, BRD10, BRD8, BTBD1, BUB1B-PAK6, C15orf40, C1orf198, C5AR2, C8orf58, CACNA2D4, CAMK1D, CAMLG, CAPN13, CAPNS1, CARD16, CARMIL2, CASP8, CAVIN2, CCDC120, CCDC22, CCDC88C, CCN2, CCNY,
CD109, CDC37L1, CDC42BPB, CDKL5, CDKN2A, CDR2L, CEACAM1, CEP104, CFAP90, CFLAR, CGN, CHORDC1, CHPT1, CHST10, CIB1, CIPC, CLCN4, CLEC16A, CLMP, CNDP2, CNOT3, CNRIP1, CNTLN, COBL, COL22A1,
COL4A3, COMMD3-BMI1, COPS2, CPNE4, CRACR2A, CRTC3, CRYZ, CTC1, CTNNA1, CUL5, CWC15, CXCL16, CYBRD1, CYFIP1, CYFIP2, CYP2U1, CYP4V2, DAAM2, DAPK1, DCAF6, DCPS, DDO, DDX24, DDX3Y, DDX6,
DEGS2, DELE1, DENND4C, DGKA, DGLUCY, DHRS7, DHX34, DIS3L2, DISP2, DLAT, DLST, DMAC1, DMD, DMKN, DMRTA1, DMTN, DNAH11, DNAJC12, DOCK8, DOP1A, DPAGT1, DPP3, DPP4, DPYSL2, DTD1,
DUOX1, DYNLT3, ECHDC1, EDEM3, EEF2, EFL1, EHD2, EI24, EID1, EMC4, EMC7, EMP2, ENDOD1, ENTPD5, EPC1, EPHX3, EPHX4, EPS8L1, ERCC2, ERICH5, ESR1, EVL, EXD2, EYA1, EYA4,
FA2H, FAM117B, FAM120B, FAM13B, FAM174B, FAM221A, FAM246C, FBLIM1, FGD1, FIG4, FOCAD, FOXC2, FOXL1, FRK, FRY, FXR1, FYRD1, GAB2, GALC, GALK2, GALNT10, GATM, GBP1, GBP2, GDPGP1,
GGPS1, GIGYF2, GLB1L2, GMFB, GNE, GNPAT, GOLM2, GOT2, GPRIN2, GRIPAP1, GRK3, GSPT2, GSTP1, GSTT1, GSTZ1, GTF3C6, H3-7, HADH, HADHB, HEYL, HIBCH, HINT3, HLA-DRB5, HNF1B, HP1BP3,
HRNR, HSPA12A, IBA57, IFI27L2, IFITM2, IFNAR2, IFT46, IFT74, IGF1R, IGSF11, IL20RB, IL3RA, IL6R, INPP5B, INSIG2, IRAK1BP1, IRAK3, IRGQ, IRX5, IRX6, ITGB4, IVD, IVNS1ABP, JRKL, KANK1,
KATNBL1, KBTBD11, KCTD14, KDM4C, KDM5D, KDSR, KIDINS220, KIF13A, KIF1C, KIFAP3, KLHL42, KLHL9, KRT16, KRT17, KTN1, L3MBTL3, LAMA4, LARP4B, LDHB, LGR4, LITAF, LLGL2, LMBRD1, LONRF1, LOXL1,
LPCAT1, LPCAT4, LPP, LRATD2, LRFN4, LRRC31, LRRK1, LRRK2, LTA4H, LTK, LY6K, LY75-CD302, LYSMD2, MAFB, MAML2, MAN2A2, MAP3K21, MAP3K5, MAP4K5, MARCHF8, MARCKS, MARK1, MBOAT7, MCCC1, MCOLN3,
MCTP2, MED17, MED23, MEF2A, MELTF, MESD, MFAP1, MFF, MFSD1, MFSD6, MGAT4A, MGLL, MGST1, MGST2, MILR1, MINDY1, MLLT3, MMP14, MOAP1, MOB3A, MOCOS, MPC1, MPZL1, MPZL2, MPZL3,
MRE11, MRPL46, MSL3, MSLN, MSX2, MTAP, MTARC2, MTMR1, MTMR10, MTMR3, MTUS1, MUC4, MYH14, MYO5A, MYO5C, MYO6, MYORG, NAA30, NAP1L3, NAV2, NBEA, NBPF3, NCK2, NCOA4, NCOR1,
NDUFA10, NDUFA3, NDUFAF1, NEDD4L, NEK11, NFIA, NFIB, NHERF1, NIPA1, NNT, NPAS2, NPEPPS, NPHP3, NPM2, NR2F2, NTN4, NUMB, NXPE2, NYNRIN, OAT, OOEP, OPTN, OR13A1, OVOL2, PAFAH1B1,
PANK2, PANX1, PATJ, PAWR, PAX8, PCCA, PCSK7, PDE8A, PDLIM5, PDSS2, PEAK1, PECR, PEG10, PERP, PEX11A, PGAP4, PHACTR2, PHF10, PHKB, PHLDB1, PHLPP1, PIBF1, PICALM, PIK3CA, PIKFYVE,
PIP4K2A, PITPNA, PITRM1, PITX1, PJA2, PLAAT3, PLCB2, PLD6, PLEKHA6, PLIN2, PLIN4, PLS3, PM20D2, POC1B-GALNT4, POF1B, POLGARF, POMT2, POU2F3, PPIC, PPIL6, PPM1A, PPP1R21, PPP1R3B, PPP2R1A, PPP2R1B,
PPP3CC, PRG2, PRPF31, PRR18, PRSS12, PRSS2, PRUNE2, PSEN1, PSEN2, PTER, PTPN21, PTPRE, PTPRJ, PTS, PXYLP1, RAB13, RAB18, RAB32, RAB5B, RAB9A, RAMAC, RAPGEF1, RASSF3, RBM10, RBMS3,
RBPMS, RDH13, REEP5, RELCH, REXO2, RFX3, RHOF, RHPN2, RIMKLA, RINL, RIPK3, RMDN3, RNF14, RNF214, RPAP1, RPL26, RPS12, RPS17, RPS25, RPS6, RPS6KA2, RPUSD4, RRAGA, RSU1, RTF1,
RTL8B, RUFY1, RUSC2, S100A11, S100A14, SARM1, SASH1, SC5D, SCO2, SCRN1, SDCBP, SEC11A, SEC14L5, SECISBP2L, SELENOS, SEMA3E, SEMA4G, SENP6, SEPTIN2, SERAC1, SERF2, SERINC1, SESN3, SESTD1, SH3GLB1,
SH3RF3, SHMT1, SHTN1, SIAE, SIK2, SIK3, SLAIN1, SLC12A8, SLC17A5, SLC20A2, SLC22A5, SLC25A6, SLC30A8, SLC44A3, SLC9A7, SLK, SMAP1, SMARCA2, SMCO4, SMG9, SMOX, SNAPC3, SNX19, SNX2, SNX24,
SNX29, SNX3, SNX4, SNX9, SOAT1, SORBS3, SP100, SP140L, SPAG7, SPPL2A, SPTBN2, SQOR, SRPRA, SRSF8, STK32A, STN1, STX7, STXBP5, SVIL, SWAP70, SYTL2, TAB2, TACC2, TAGLN, TANC1,
TARBP1, TARS3, TBC1D16, TBC1D2, TBC1D25, TBC1D30, TBC1D9, TBL1X, TBL1Y, THAP4, THBD, THYN1, TLCD3A, TLCD5, TLE4, TLE5, TLN1, TLNRD1, TM2D3, TMC5, TMEM126B, TMEM143, TMEM25, TMEM45B, TMOD2,
TMPRSS13, TMSB4Y, TMTC1, TNFRSF11A, TOX4, TP53BP1, TPK1, TPT1, TRAF3IP2, TRIM10, TRIM13, TRIM15, TRIM21, TRPM7, TSLP, TSPYL1, TTC19, TTC9, TUBGCP4, TUBGCP5, TUFT1, TUSC1, TXNRD3, UBAP2, UBFD1,
UHRF2, UNC13B, UNC45A, UNC5A, USP13, USP43, USP51, USP9Y, UTY, VAMP5, VASP, VGLL2, VIPR2, VPS18, VPS26B, VPS35L, VPS39, VPS53, VTI1B, VWA5A, WAC, WASF1, WDR55, WWC3, XAGE1A,
YAP1, ZBED1, ZBTB44, ZBTB7C, ZDHHC2, ZDHHC21, ZFHX4, ZFP92, ZFY, ZFYVE9, ZIM3, ZMAT3, ZNF18, ZNF215, ZNF22, ZNF28, ZNF37A, ZNF395, ZNF432, ZNF480, ZNF543, ZNF592, ZNF597, ZNF615, ZNF662,
ZNF761, ZNF765, ZNF766, ZNF770, ZNF805, ZNF888, ZNHIT6, ZXDB

Down-regulated or lower (631):
ABAT, ABCA2, ABITRAM, ACHE, ACP3, ACSS3, ACTR3B, ADAMTS1, ADAMTS9, ADCY1, ADM, AKNA, AKT3, ALAD, ALKAL1, AMDHD1, ANKRD18B, ANKRD7, ANP32B, APOBEC3B, APOOL, AQP3, AREG, ARHGEF19, ARL4A,
ARL4D, ARLN, ATP6V1G1, ATP8A1, ATP8B2, ATXN7, B3GALT9, B3GNT6, BCAT1, BEAN1, BEX2, BICD2, BMP4, BNIP2, BNIP3, BRD1, BRD3OS, C1orf115, C21orf58, C2CD4C, C2orf72, C5, C5orf22, C8orf33, C8orf48,
C9orf78, CABLES2, CACNA2D1, CACNG4, CACNG6, CAMK2N1, CASTOR2, CBR1, CCDC3, CCHCR1, CCNH, CCZ1B, CDC26, CDCA7L, CDYL2, CEP72, CFAP20DC, CFAP251, CGREF1, CHMP2B, CHMP4B, CHRAC1, CHSY3, CIART, CIMAP1C,
CKB, CKS2, CLK3, CNTN1, CNTNAP1, CNTRL, COL18A1, COL1A1, COL26A1, COL6A1, COL9A3, COXFA4L2, CPE, CPM, CPNE1, CPOX, CPVL, CRABP1, CRISPLD2, CRTAC1, CSPG5, CSTF2, CTHRC1, CTLA4, CTSV,
CX3CL1, DBF4B, DCAF16, DDB2, DEPDC7, DIP2A, DLX3, DLX6, DNAH3, DNAJA4, DNAJC25, DNM1, DNTTIP1, DOCK10, DOCK11, DOK7, DPH7, DPM2, DRD2, DSPP, DTNA, DTWD1, DUSP6, DUSP7, DUSP9,
DYNC2I2, E2F4, ECEL1, EDARADD, EDIL3, EDNRA, EEF1A2, EFHD1, EFS, EGFL7, EGFR, EGLN3, EGR4, EIF5A2, ELAVL2, ELFN2, ELMO2, ELOVL2, ELOVL4, ENC1, ENPP2, ENTR1, EPB41L3, EPB41L4B, EPDR1,
EPOP, ERBIN, ETAA1, ETFB, ETV4, FAM171A1, FAM199X, FAM81A, FBLN1, FBLN2, FBP1, FBXL16, FBXL7, FBXO27, FBXW2, FGF9, FGFR1, FGFR3, FIBCD1, FKBP15, FLNC, FLRT2, FMNL2, FMNL3, FNDC10,
FOXB1, FREM2, FRMPD2, FSTL4, FUOM, FYN, FZD9, GABBR2, GALP, GAPVD1, GATA2, GDF6, GJD3, GLCE, GLT8D1, GMNN, GNB4, GNG4, GOLGA1, GPBP1, GPR150, GPRIN1, GPT2, GSTM1, GSTM4,
GSTT2B, GTF2H2C_2, GTF3C5, GUCY1B1, H2BC11, H2BW2, H3C7, HAS2, HCAR1, HCLS1, HDAC8, HENMT1, HIP1, HLA-DRB3, HMG20A, HMGA2, HNRNPH2, HOOK3, HOXA3, HOXB5, HOXB6, HOXB7, HOXB8, HOXB9, HOXD8,
HPS3, HSPA2, HTR7, HYCC1, HYDIN, ICE2, ID2, IFRD1, IGDCC4, IGF2, IGF2BP1, IGF2BP3, IKZF1, IL1RAPL1, IL31RA, IMPDH1, INHBB, INIP, INSYN1, INTS8, IQCB1, IQSEC1, IRAG1, IRX2, JRK,
KBTBD8, KCNF1, KCTD15, KCTD20, KDELR3, KDM3A, KERA, KIF12, KIF20B, KIF21B, KIF26B, KLF9, KLK1, KLK10, KLK5, KLK6, KRABD3, KRT20, KRT23, KRT39, KRTAP3-1, L2HGDH, LAMB1, LGR6, LHX6,
LIAS, LMO3, LNX1, LOC102724428, LOC102724560, LRFN1, LRFN5, LRP3, LRRC10B, LRRC3, LRRC57, LRRCC1, LRRN2, LRRTM1, LYNX1, LZTFL1, MAGI1, MAN1B1, MAOA, MAP2K6, MAP4K2, MAPKAP1, MARVELD2, MATN2, MBIP,
MCCC2, MED22, MEIOB, MERTK, METTL4, MGAT5B, MGP, MMP12, MMP13, MMP16, MMP25, MPP2, MPP3, MRFAP1L1, MRGBP, MRPS33, MRS2, MTFR1, MTRR, MTSS1, MTX3, MYD88, MYRF, NAA40, NACC2,
NAPG, NAPRT, NCKIPSD, NCS1, NEK4, NELFCD, NES, NID1, NMU, NOTCH1, NOTUM, NPNT, NPRL3, NPY1R, NRCAM, NTN1, NUDT12, NUP62CL, OCLN, ODF2, OLFML2A, OR3A1, OR3A2, OXCT1, OXR1,
OXSM, P2RY1, P3H3, P4HA1, PAAF1, PALM, PAQR8, PAXX, PCDHA12, PCDHB6, PDCL, PDE1C, PDE2A, PDGFB, PDGFC, PDGFD, PEPD, PFKFB4, PFKM, PHAF1, PHF20L1, PHGDH, PHYHD1, PI4K2B, PIGG,
PIK3CB, PIN4, PKN3, PLK3, PNMA8B, PNPT1, PODXL2, POLR2J3, POM121L2, PPARGC1A, PPP1R14A, PPP1R14C, PPP4R1, PPWD1, PRKD2, PRMT9, PSAT1, PSMB7, PSMD6, PTCH1, PTGR1, PTK2, PTPN1, PTPN2, PTPRG,
QNG1, QRICH1, QSOX2, RAB27B, RAB9B, RABGAP1, RAD17, RAPH1, RASD2, RASL12, RASSF10, RBM24, RDM1, RELL1, REPS1, RFLNA, RGS14, RHBDL3, RIPOR1, RNF125, RNF128, RNF150, RNF180, RPL9, RPRML,
RSPO4, RTL5, RUNDC3B, RYR1, S100A4, S1PR5, SAPCD2, SBF2, SCN5A, SDC2, SDC3, SEC16A, SECISBP2, SEMA3B, SEMA3F, SEMA4D, SEMA5B, SEMA6D, SENP1, SERINC5, SESN2, SETD5, SFMBT1, SFRP1, SH3BP5,
SLC13A3, SLC16A4, SLC19A1, SLC20A1, SLC2A12, SLC2A6, SLC35D2, SLC38A4, SLC45A1, SLC45A3, SLC48A1, SLC6A11, SLC6A20, SLC6A6, SMCHD1, SMIM14, SMN2, SMNDC1, SMUG1, SNCG, SNX10, SOX9, SPARC, SPATC1L, SPNS1,
SPRY2, SRD5A1, SRGAP2C, SSH1, SSTR3, ST3GAL1, ST3GAL2, ST6GALNAC3, ST6GALNAC5, STEAP1, STEAP2, STIMATE, STK4, STK40, STMN3, STRBP, SUGCT, SULT2B1, SURF6, SUSD2, SUSD4, SUSD5, SYNGAP1, TATDN2, TBC1D5,
TBC1D8B, TBX2, TCAIM, TCF7, TCFL5, TENT2, TENT4A, TEX15, TEX9, TFAP2A, TGM7, THBS1, THEM5, THSD1, TINCR, TLE1, TM4SF1, TMEM107, TMEM170A, TMEM200B, TMEM245, TMEM278, TMEM42, TMEM43, TMEM68,
TMPRSS11E, TNFRSF18, TNFSF15, TNIK, TOMM34, TRAM1L1, TRERF1, TRIM6-TRIM34, TRIM7, TSPEAR, TSPYL5, TSTD2, TTPAL, TTYH2, TUSC3, TUT1, U2AF1, UBE2E2, UBE2H, UBN1, UBQLN1, UCHL1, ULBP1, UNC5B, UNKL,
USP53, VAPA, VASH1, VAV2, VGLL3, VHL, VSIG10L, WASF3, WDR31, WDR5, WDR6, WIPF1, WNK3, XKRX, XPOT, YES1, YIPF6, ZCCHC24, ZCCHC9, ZDHHC18, ZFAND1, ZFP28, ZFP41, ZIK1, ZMYND8,
ZNF10, ZNF135, ZNF141, ZNF197, ZNF229, ZNF253, ZNF256, ZNF268, ZNF354C, ZNF365, ZNF367, ZNF415, ZNF418, ZNF43, ZNF433, ZNF440, ZNF443, ZNF454, ZNF467, ZNF469, ZNF470, ZNF470-DT, ZNF502, ZNF506, ZNF518B,
ZNF519, ZNF528, ZNF559, ZNF560, ZNF569, ZNF57, ZNF570, ZNF572, ZNF582, ZNF585B, ZNF599, ZNF610, ZNF623, ZNF625, ZNF626, ZNF699, ZNF7, ZNF730, ZNF737, ZNF738, ZNF77, ZNF799, ZNF823, ZNF875, ZNF879,
ZNF880, ZNF883, ZNRF3, ZSCAN18, ZSCAN23, ZYG11A
